GSE128730 0 V 6 NERATINIB HUMAN
Homo sapiens, Enrichr library RummaGEO DrugPerturbations 2025

Study: GSE128730
Set type: genes differentially expressed after treatment with a drug or compound
Resource: https://rummageo.com/

Up-regulated or higher (312):
PODXL, CTSF, MTHFD2, DOCK2, HEMK2, TBC1D9, PRDM1, ACSL1, DNAAF9, EEF1A2, COLEC12, IAH1, PDGFB, HEPHL1, INHBB, JAZF1, LAYN, ACSS1, TMEM107, ALOXE3, HEG1, FAM149A, H1-0, TMPRSS2, EPHX2,
IL20RB, AIFM3, NFATC2, MICAL2, KCNS1, ACD, CD44, HGSNAT, EPSTI1, GYG2, SHH, IGFBP3, FBXO27, APIP, NBPF1, LCN2, POU2F2, STC2, C4BPB, ETV7, KCTD7, ULBP2, RBM11, DIO2, AGA,
PRMT2, AMPD3, LAMP3, UPF3A, AGBL2, KIF5C, FAHD2B, DENND2A, UBE2L6, DNER, RNF38, IL6, PTPRM, HKDC1, NGF, RGS9BP, ZNF385B, MUSK, TNFAIP3, BNIP3, MTO1, MXI1, P4HA2, ATF4, ACP7,
NCOA1, SFRP1, APLP1, PROKR2, TMSB4Y, SLC25A23, SLC26A11, PSG5, PSG4, ACSL5, ASAP3, KLF7, RAP1GAP, SAA2, CD8A, RNF213, CALCOCO2, CXCL6, NLGN4Y, NNMT, AEBP1, ABLIM3, TM6SF1, MSANTD3, PTX3,
TMEM229B, RNASE7, INA, CSF2, CARS1, PHACTR1, SLC17A5, PANX1, SLC2A11, ABCC3, EPHX1, TRIM21, DGAT2, ARSD, CSTB, MAVS, PLA2G4C, CD74, THBD, TRPA1, APOBEC3G, CTHRC1, LOC102724560, ABHD18, RAB32,
CHAF1B, RIN2, ACTR3C, CLYBL, ZFPM2, SMOC2, ARHGAP31, AMOTL1, FLNC, MX1, TMPRSS4, ADAMTS12, SGPP2, RGS20, AGPAT4, ARHGEF15, KIF12, STXBP1, GAB2, CLDN11, NPM2, GPAT4, STOX2, TRABD2A, DDIT3,
ETS1, FAM120AOS, KCNAB2, WARS1, HSD17B2, CCDC69, NMNAT2, FTL, XDH, FRMD3, BCAS1, ANXA6, CD55, TUB, MORN4, SLC43A1, SLC1A4, ACTA2, GXYLT2, ADAMTS9, TRAF1, RCAN1, TPRG1L, NCEH1, DLX3,
MAP3K7CL, TBX3, TSC22D3, ALOX5AP, LAMC2, CTSL, DPYSL5, CLSTN1, GABBR2, DAPP1, TMEM200B, MGLL, MTCL3, SRXN1, ENPP6, TTC7B, SLC39A14, STX3, PDZD2, NDRG1, ZNF114, KHK, ERICH5, PDHX, ASNS,
TRIML2, PTDSS1, MANBA, RAB3B, JCAD, SNAP29, IL7, RIMS3, TAAR1, DYSF, ICAM1, PGPEP1, TMEM52B, DOP1B, CDH4, SLC23A1, PIGV, AFAP1L1, RET, DBH, BLTP3A, PLIN2, CYP2J2, SQOR, P2RX6,
VPS26C, TRIM22, ABAT, ANKRD33B, COXFA4L3, BOLL, RASA4, HUNK, TNIP3, OXGR1, GRK3, SQSTM1, CIITA, ATP2B4, IRF2, HHAT, BTC, RNF24, EXT2, IL1B, AARS1, ULBP1, DENND5A, TEX54, THSD7B,
TNFRSF10B, GLYAT, HINFP, CARD8, NAV2, SLC25A37, SLC22A5, FYN, PPP1R15A, ARRB1, NPC1, PAPPA2, DUSP22, NEURL1B, LOXL2, DUSP3, RWDD2B, FGFR1, THBS2, MAP1B, KLF10, SNN, JAM2, AKR1C1, RAB36,
SHISA9, L3MBTL4, YARS1, CREB3L1, LAMA4, ZNF251, JOSD1, NRCAM, KCNJ2, S1PR3, PDK4, FSTL1, ACCS, NANOS2, ATP2C2, DSCAM, STC1, OPTN, VEGFA, NEFL, RPS4Y1, TNFRSF1B, EPAS1, IL36R, ADAM12,
PROCR, CRKL, MATN2, MIS18A, IFI35, SEPTIN3, SERPINE1, NQO1, TRIB3, OAF, WIPF1, LRIG1

Down-regulated or lower (440):
ATF7IP, HOXA7, PRPF4, FAN1, TP53I11, PYGL, PADI3, SNX1, SRGAP2, SERPINB9, MYG1, AQP3, MMP13, TMSB4X, NTRK2, TP63, OSBPL3, PLEKHA4, IGFBPL1, CKMT1B, FGFR3, OAS2, ARSI, HSCB, RIOX1,
GJB6, RPL17-C18orf32, AKAP1, UNC5B, PYM1, FGFBP1, PTGES, BCL6, ADGRF1, NPC2, RPS8, STRA6, B4GALNT3, MUC5AC, PKP2, ATP2A2, FKBP4, RPL31, GNG4, KIAA1958, KREMEN1, PLEKHG3, FKBP1B, ZNF641, RNF8,
IFITM2, SDR16C5, TMPRSS4, RPL13A, AKAP13, MCM7, GCNT1, WNT4, RBMS2, C1R, SPATA13, PADI2, AHSA1, CNTNAP2, YARS2, CRABP2, TRPM2, SATB1, LPCAT2, FAT2, TFCP2, KCNH8, PRR14L, ZNF677, RPL23A,
DNAJA4, LRRN1, RPS11, SPATS2, AUTS2, RHPN2, KLK6, DAZAP2, MYO10, FLRT2, TUBB, CPA4, ZNF618, ADGRL2, ERG28, PPY, IGF1R, COX16, LZTS1, COXFA4, YBX3, NME1, NR2F1, PIAS1, AP5B1,
CHURC1-FNTB, KRT15, KRT6A, MEIS2, CCL2, RNF145, NCKAP5, SART3, SUSD6, SNRPA1, EFEMP1, RPS6KA5, GPRC5A, OTULINL, TRIB2, FBN2, FAM32A, COPZ1, FDPS, LYPD1, SCPEP1, BCL11A, KLHL13, NTF4, PLXDC2,
CS, DSC3, EPHX3, MBNL3, CACHD1, CADM1, MYLIP, SUOX, ARTN, MAPK1IP1L, SETBP1, NR4A2, SLCO2A1, TRIB1, SLC29A2, SLC6A6, NRDE2, USP6NL, TOB1, UACA, IQGAP2, MPPED2, HIVEP2, NDP, SEMA6A,
MACROH2A1, TMPRSS13, ZFP36L2, RPL41, TRAPPC9, MYEOV, PTK2, CHST6, LTA4H, CD63, KRT5, NREP, COL22A1, CLINT1, SIX4, CLMN, FXYD3, COL5A2, IL1RN, GALNT5, ANAPC7, IKZF3, PBX1, LRG1, TUBA1B,
DUSP6, SRP14, B3GNT3, ASCC2, MMP2, PLAT, LRATD1, SYTL5, NDUFA12, RPL10A, TRPV4, SERPINA3, CYB5R2, TMPRSS11D, ATP5F1B, PLEK2, GSN, TMEM106C, GLI3, ELAVL1, PABPC4, DUSP5, XRCC6, MYO5B, ATF7,
ZNF774, KIAA0586, GJA1, ERH, IL6R, CYP1B1, PTHLH, AKIRIN2, TCF7L2, TENM4, TBC1D8, SMIM29, ZFAT, ARHGEF5, PTPRS, TIMP1, RAPGEF5, FAM81A, ISCU, SUGP2, ANP32A, ZNF317, TM2D3, AGO2, SCEL,
ITGA5, LTBP1, PDE10A, KLK8, URB2, ABTB3, SAMM50, GPR37, YWHAH, BZW2, CERK, LOXL4, SEMA6B, USP3, MFNG, NRP2, MCF2L, BARX2, DCP1B, THG1L, TRIM32, CTTNBP2, RAET1G, SFMBT2, ENTPD3,
CHTOP, EWSR1, CTSH, CNN2, SLURP2, GSDMC, CDIN1, BDKRB2, FBLN2, H3-3B, GABRA3, RAB8A, AP3S2, RPS14, HTRA1, TIMELESS, CFH, HEXIM1, SSBP2, MMP7, ELFN2, HTR7, TMCC3, CAMK2N1, CCND1,
RPS29, DNAJB1, SPINK5, TLN2, EIF3D, TSHZ1, LTBP3, TICRR, EIF4A1, RPL4, PPL, SETMAR, DPYSL3, COL1A2, PODXL2, PTPN13, ABLIM1, RPL36AL, WDR33, EPHA4, KCNJ15, SCD5, PTTG1, SLC25A3, CTTNBP2NL,
SPRR1B, IVL, ACACA, CYP2S1, SLC38A1, FABP4, LRIG3, SMPDL3A, HS6ST2, EPHB3, ZNF609, PTPRCAP, ENC1, CA9, MORC2, KRT19, PIK3R3, FST, NLGN4X, KLF5, TBC1D2B, ARID5B, H2AC25, CGN, EMC10,
NDUFS5, RPL14, UNC5C, PRICKLE1, PA2G4, NACA, DIP2B, SSBP3, NRARP, PCDH7, GLUL, FBL, ARG2, SNRPG, F2R, DACT1, PRKCH, EDAR, DDX24, GJB2, RAP2B, KRT13, CDK14, SNRNP25, NELFCD,
FBXO21, KRTAP5-11, HMCN1, PGLYRP4, TMEM117, SIPA1L2, PGAP4, COL17A1, AHNAK2, RCOR2, MMP10, CSRP2, CD9, SLFN11, SRSF6, PCSK5, NKX2-1, PFKM, ICA1, FBXO7, NT5DC3, CYFIP1, ATP5MC2, WSB2, PKM,
SF3A1, ETV4, WNT10A, CFI, TM4SF1, FZR1, RPS6, SOX2, METTL1, MVP, DDX23, COX7A2, PROM2, PET100, MRPL54, KRT17, PFDN5, IFITM1, KRT18, GBP6, EMP1, PEAR1, KLK10, RNF152, CDON,
HAS3, SPOCK1, PACRGL, SIGMAR1, CACNG7, TGFB3, FXYD5, L3MBTL2, KCNK2, IPCEF1, RBFOX2, PKP1, NHSL1, STK38L, FOXA1, ILF3, JAG1, EIF4ENIF1, GLI2, AK4, SPOCK3, CIB1, VPS35L, TNS4, PLBD1,
MT1A, M6PR, SVIL, NFATC1, C1orf116, ELF3, PELI2, TTC9, CTTN, JARID2, FMN1, RHOV, FOXC1, KLK9, KCNK5
